Organism: Homo sapiens
Source: Enrichr library LINCS L1000 Chem Pert
Set type: genes differentially expressed after treatment with a drug or compound
Resource: https://clue.io/

Up-regulated or higher (105):
ABO, ADAMTS7, ADAMTS8, ADD3, ANXA11, APMAP, APOA1, ARHGDIA, ARID4B, ATP2A3, ATP5F1D, AZGP1P1, BAHCC1, C6orf62, CACNA1D, CD4, CD86, CDC14B, CDK4, CEP104, CHMP6, CLCNKB, CYP2R1, DCAF11, DDX60,
DICER1, DLG1, DNAJC24, DPYSL4, DRAM1, EDA2R, ELAVL1, ELF5, ENPP1, EPS15, ERBB3, ERG28, FGA, FKBP1A, FN1, FPGS, H2AZ1, HERC6, HLA-DRA, HTATSF1, HTR3A, HUNK, IPO7, ITGA2B, ITGB5,
ITGB6, KCNS3, KDM5B, KERA, KIF18B, L1CAM, LARP7, LEF1, LY75, MAP3K7, MCUR1, MDN1, MSX1, MYO1F, NPAS2, NPM1, NPR2, OPLAH, PLXDC1, PLXNA1, PODNL1, PPP1R14B, PSEN1, PTK2B, RAB3GAP1,
RAD50, RFPL2, RFX1, RGS5, RHOV, RNF167, RPL18, RPL31, SERPINA6, SLC22A1, SLC29A1, SLC35A1, SLC38A7, SLC3A2, SOX11, SSTR3, TAF1A, TBC1D13, TJP1, TMEM230, TNPO2, WNT7A, WSB2, XPO7, ZNF329,
ZNF821, ZNF83, ZNF862, ZNF91, ZWILCH

Down-regulated or lower (74):
EVA1B, CRYGB, ARHGAP35, KIT, ADO, PLS1, DNMT3L, NCKAP1, ALOX5AP, GMFB, CASKIN2, RRP8, H4C4, ASRGL1, KIF5C, ATG4A, DNAJC7, CRYGA, AP3S2, TSC22D3, GNAI2, NOSIP, AKR1C2, BCLAF1, ALDH7A1,
CRISP1, CEBPA, PRG4, CDHR1, STIMATE, CCDC144A, DDR1, CNR1, FBP2, CD209, CDH6, STXBP2, DUSP22, CHD7, IFT122, SHB, FXR1, CHIC2, PIK3R3, NRIP1, PYCR3, NUP98, KLK2, STAT3, FIS1,
ACTN4, TCERG1, KIR2DL2, SRC, DAPK1, CRYGC, CEP68, DECR2, ACSL3, TCF3, CHD8, INF2, FBXL5, IDS, HLA-DQB2, ISG20, PROM1, GPC1, PLEKHM1, CDK10, AGRN, HRH4, PMM2, ING1

Set: CPC015 SKB 24H-ouabain-10.0
